CRCGN015_MCF10A.WT.HP_24H:G23
Homo sapiens, Harmonizome dataset Carcinogenome Chemical Perturbation Carcinogenicity Signatures

4,8-dihydroxy-2-quinolinecarboxylic acid 33.29 um perturbation at 24 h in MCF10A.WT.HP (Carcinogenome)

Set type: small molecule perturbation
Association: gene-small molecule perturbation associations by differential expression of gene following small molecule perturbation
Measurement: gene expression by L1000 assay

Increased expression (4):
TGFBR2 LYN CASK EYA1

Decreased expression (8):
NPDC1 ATF5 KIF14 CLPX AKR7A2 CD44 MSN ACOT9
